# Co-Administration Propionate Protocatechuic Dha-Specific GSE147718 4

Organism: Homo sapiens
Source: Enrichr library RNAseq Automatic GEO Signatures Human
Set type: genes differentially expressed between conditions of a GEO RNA-seq study

Up-regulated or higher (250):
AARSD1, ABCG2, AC005943.2, AC009060.1, ACAD9, ACER2, ACTA1, ADCY3, AGAP14P, AGAP7P, AL109923.1, ALKBH2, ANKRD18B, AP000350.10, AQP3, ARHGDIA, ARHGEF2, ARSI, ATP5MF-PTCD1, AURKB, AXL, BCKDHA, BEND3P3, BMS1P10, BOLA2B,
BPNT1, BRD3OS, C12orf43, C1orf159, C6orf47, CASP6, CATSPER2, CBR4, CBS, CCDC106, CCL5, CD14, CD63, CDC123, CDH24, CDKAL1, CDKN3, CENPH, CEP131, CFAP70, CH507-9B2.1, CH507-9B2.5, CHCHD10, CHLSN, CHTF18,
CIDECP1, CLUL1, CMSS1, CNBD2, CNPY4, COX18, CPSF3, CSTPP1, CTD-2561J22.2, DAMA-236L13.20, DAP3, DAZAP1, DBNDD1, DCK, DDN, DDX41, DNMT3B, DYRK3, DYRK4, EIF2B3, EIF2S1, EIF2S3B, EIF3CL, EIF4EBP1, ENKD1,
ESRP2, ETFBKMT, EXOSC1, FAM86JP, FKBP2, FKBPL, FLAD1, FOSL1, GBP5, GNB3, GOT2P2, GPALPP1, GRIN2D, H1-0, H2AC20, HAS3, HLA-L, HMGXB3, HNRNPA1L3, HRAS, HSCB, HSD17B8, IMP4, INO80B-WBP1, IQCE,
ITGB1P1, ITIH4, ITPRIP, KLC1, KRI1, LETM2, LRRC23, LSM4, MAK, MARCHF2, MCAT, MICOS13, MIF4GD, MNX1, MOCS3, MRPL12, MRPL20, MRPL4, NAXE, NBPF25P, NCK1, NDUFA7, NEDD8-MDP1, NOL10, NOP16,
NSUN5, NT5C, NUDT1, OGFR, ONECUT1, OTUB2, OXLD1, PACSIN3, PALLD, PAM16, PANO1, PARGP1, PCDHB16, PCDHGC3, PES1, PGAM5, PHF7, PKIG, PLEKHN1, PMS2, POLR3G, PPEF2, PPIP5K1, PPP1R14B, PRIM1,
PRMT3, PRR4, RAB11A, RAD51C, RELL2, RFC5, RGPD5, RGS2, RIOX2, RNASEH1P1, RP1-241P17.4, RP11-111H13.1, RP11-1280N14.3, RP11-1415C14.3, RP11-152F13.13, RP11-175P13.3, RP11-577H5.5, RP11-886H22.1, RP13-512J5.1, RP4-756H11.5, RPL36, RPL36A, RPL37P6, RPS15, RRS1,
RSPH9, RTEL1, RUMY2, RUNX3, RWDD4P2, SAPCD1, SDAD1, SERF1A, SH2D3A, SLBP, SLC20A2, SLC25A19, SLC25A51, SLC67A1-AS, SMIM20, SMN1, SNAPC5, SNX29P2, SPDYA, SPIN2A, SPRYD7, ST20-MTHFS, ST3GAL4, SYCP3, SYPL2,
TBC1D3L, TBX4, TBX6, TEX19, TFPT, TIMM22, TLNRD1, TMCO6, TMEM117, TMEM205, TMEM265, TMEM51, TNFRSF10A, TOP6BL, TRIB2, TRIM38, TSSK4, TTC34, UNC80, USP3, VAC14, VHL, VNN1, VPS16, WASH3P,
WDR5B, WDR83, WRAP73, ZBTB17, ZBTB24, ZHX1-C8orf76, ZIK1, ZKSCAN8P1, ZNF184, ZNF205, ZNF324B, ZNF425, ZNF473, ZNF486, ZNF490, ZNF563, ZNF593, ZNF688, ZNF691, ZNF738, ZNF777, ZNF780B, ZNF790, ZSCAN32, ZWILCH

Down-regulated or lower (250):
ABHD14A-ACY1, AC024560.3, AC243687.1, ACBD7, ACSBG1, AGAP12P, ALDH9A1, ANKRD12, ANKRD13C-DT, AP003419.11, APBA2, APEX2, ARFGAP3, ARHGAP26, ARL2BP, ARRDC2, ARRDC4, ART4, ATL1, ATM, ATP1A3, ATP7B, ATXN7L2, AZIN2, BCL2L15,
BIVM-ERCC5, BMAL1, BMS1P8, BRD10, BRSK2, C12orf60, C12orf76, C1orf115, C1QTNF3-AMACR, CALCOCO1, CATSPERH, CBFA2T2, CBLB, CCDC180, CCNT1, CELP, CEMP1, CHD2, CHGB, CHIC2, CIDEB, CLDN14, CLEC7A, CLTCL1, COX20P1,
COXFA4L2, CREBL2, CREG1, CRKL, CRY2, CRYBG3, CTD-2369P2.10, CYLD, CYP19A1, DENND2A, DHRS4L2, DLL4, DOC2A, DST, EIF1, ELF2, ENPP1, EPC1, EREG, ETV3, EXOC6B, F5, FAM110C, FAM228B, FAM24B,
FAXDC2, FCF1P2, FER1L5, FIGN, FKBP1B, FLVCR1, FMN1, FRRS1, FRYL, FUT2, G6PC1, GCKR, GCNT1, GCNT4, GNRHR2, GSG1, GUSBP9, H2AC6, HAP1, HBEGF, HEMK2, HOXA4, HSF2BP, HTN1, IGSF6,
IL10RB, IL15, IL18, IL1RN, IL40, INPP5F, INTS3, ISG20, ITSN2, KAT2B, KAT7, KATNAL1, KCNA7, KDM3A, KLF10, KLF9, LINC03124, LRRC28, LRRC37A6P, LRRC57, LY6G5B, MAPKBP1, MBOAT4, MED13L, MED27,
MMADHC, MPDZ, MT-CYB, MT-ND2, MTFMT, MTHFS, MTND2P28, MTND4P35, N4BP1, N4BP2, NBR2, NCOA1, NFATC2, NOMO3, NPIPB11, NRG4, NT5DC3, ODF2L, P2RY11, PCDHGB2, PEX2, PFKFB3, PHKA2, PHKG1, PIP4P2,
PJA2, PLA2G4C, PLEKHA8P1, POLR3GL, PPM1H, PPP1R3C, PPP2R2C, PRKAG1, PRLR, PRODH, PRSS36, PSD3, PSEN2, PTGES3L-AARSD1, RASGEF1B, RASL11A, RGL1, RNF125, RNF169, RNF19A, RP11-1212A22.4, RP11-162P23.2, RP11-213G2.3, RP11-228M15.1, RP11-23J9.7,
RP11-244H3.4, RP11-2C24.9, RP11-313P13.4, RP11-326A19.5, RP11-329A14.1, RP11-384K6.6, RP11-407N17.3, RP11-453E17.3, RP11-49K24.6, RP11-632K20.7, RP5-966M1.6, RPAP2, RPL4P4, RPL7AP34, RRAGB, RTL10, SCN8A, SCYL2, SENP5, SLC11A2, SLC15A2, SLC30A10, SLC35G2, SLC38A11, SLC39A9,
SLC40A1, SLC44A3, SMDT1, SMIM11, SMIM3, SMURF2P1, SNX22, SORL1, SPDYE6, SPTLC2, SQOR, STAG3L3, STARD8, SVBP, TBC1D17, TBC1D19, TBC1D20, TBC1D3K, TET2, TIMM10B, TLE4, TMED6, TMEM191A, TMEM42, TNFRSF10D,
TPST1, TSLIG2, TSNAXIP1, TSSK3, TUBA8, TUT7, TXNIP, UBE2SP1, VGLL3, WASH5P, WDSUB1, WSCD1, XKR9, YPEL2, ZBTB1, ZFYVE1, ZNF223, ZNF417, ZNF433, ZNF547, ZNF608, ZNF654, ZNF75D, ZNF776, ZNF816

Study: GSE147718
